# Mebendazole_NCI-H2030

Organism: Homo sapiens
Source: Harmonizome dataset Tahoe Therapeutics Tahoe 100M Perturbation Atlas
Set type: drug perturbation
Association: gene-drug perturbation associations by differential expression of gene following drug perturbation
Measurement: gene expression by RNA-seq

Mebendazole perturbation in NCI-H2030 cell line (Tahoe Therapeutics)

Increased expression (100):
FTH1, MT2A, ACTG1, EEF2, TM4SF1, HSPA8, CALR, PTMA, RPS4Y1, RPL4, RPL23, SPTBN1, PPP1R15A, TMSB10, MYH9, APP, FLNA, GRAMD1B, RPS17, RPL19, RPL13A, RPL3, NPM1, RPL7A, TMSB4X,
MKI67, SDC4, ADM, KLF6, SAMD4A, SPAG5, DNAJC5, MYL6, FGB, HLA-C, RPL37A, TPM3, AKAP12, SMAD3, EEF1G, DDX39B, RRM2, EIF4H, CFLAR, SF3A1, SRRM2, STMN1, SUPT5H, HNRNPA2B1, PRRC2A,
LMNA, EIF3A, RPL12, HLA-B, THBS1, RPL41, RBM8A, DHX38, IQGAP3, ANKRD11, BHLHE40, EIF4A1, PLEC, EEF1A1, FAM168A, UPP1, OAZ1, SFTPA2, EEF1D, CASC3, HGS, CXCL1, RPS19, HNRNPL, RPS3,
CYTH1, SF3B2, NFKBIA, P4HB, FLNB, YBX1, HNRNPUL2, DNMT1, YWHAZ, SUPT6H, SLC38A1, GPX4, TMED9, NCAPD2, AUP1, PDCD5, NACA, KDM3A, TPT1, ALYREF, AHSA1, TMEM208, RPS29, DDIT4, RPL36

Decreased expression (100):
GAPDH FTL PDE4D VIM PM20D1 ROBO2 HSPA5 PABPC1 ERO1A TXNRD1 PLOD2 PARD3 PFN1 HSP90B1 FNDC3B RPLP0 LANCL1 CITED2 SLC2A3 PDIA3 MAP1LC3B NFAT5 HSP90AB1 POTEF ZNF207
PDIA6 THSD4 DST NQO1 MBNL1 ERBIN GPRC5A EDIL3 AHR HMGA1 RBM39 USP34 VEZT HNRNPC KIF5B ITGB1 IMMP2L PTP4A1 TMEM87A ELL2 DOCK4 PLS3 ARIH1 ASH1L RAB1A
RICTOR LDHA RPS25 PHLDA1 SEPTIN7 TOP2A GLS2 WAC MYOF CDK6 NEGR1 TUBA1B STAT3 TMEM123 LOC102724023 HP1BP3 SLC38A2 ZBTB20 TBL1XR1 JMJD1C TNPO1 VDAC1 BZW2 NOP58 PRR16
PITPNC1 GNAI1 TLK1 EFNA5 S100A6 TRA2A HSPD1 TAX1BP1 MAP3K2 EGR1 SLC25A5 TFPI2 STC1 BICC1 CHN1 ZFAND3 NAP1L1 TFG EHBP1 PDLIM5 MKLN1 RERE LRPPRC PUM2 ZSWIM6
